Gene list: EPHA2 knockdown 96h MCF7
Species: Homo sapiens
Database: Enrichr library L1000 Kinase and GPCR Perturbations
Set type: genes differentially expressed after knockdown, knockout, mutation or overexpression of the named gene
Resource: https://clue.io/

Up-regulated or higher (300):
DLGAP1, P2RX3, SCN8A, CNKSR2, HNF1A, NCR1, OR5I1, GNAT3, TEX28, LMF2, NCKIPSD, CLCN6, PRO2012, HFE, ELP6, FOXN3-AS2, RNF17, GNRHR, ADAM5, GPR32, USP22, ADGRB3, LBX1, TPT1, PCDH11X,
KLHL22, PMS2P4, ADAM20, CTNS, CCDC33, SLC49A3, PSG11, AGFG2, GSG1, ATP2B3, KCNAB3, DRP2, EEF1A1, PTPN9, MYO15A, FETUB, HTR7P1, BLTP1, GPR137, PTTG2, OR1G1, ZCCHC14, RNF8, FBXW10B, GRK4,
HBB, SLC25A6, CDK5R1, PSG7, FN3K, HTR3B, SCN5A, PIAS4, HR44, ADORA1, LY6G6E, RPL9, IL25, ATXN7L1, PLA2R1, PIN1P1, L3MBTL1, RPL7A, CARD14, AKAP6, PPIAL4A, PRAMEF10, MAGEC2, KMT2D, STUB1,
CYP2U1, RS1, SPICE1, ATP11B, GALR2, LMF1, RPL23A, TSBP1, CRHR1, GMEB2, RPS16, CRACDL, KIT, SP2, GRIN2B, IFNA8, OR3A2, IFNA2, KCNJ6, VIPR2, GPR68, GEMIN7, SLC25A42, POM121L2, UTY,
COX10, SLC66A3, PAK5, RABL3, RPL24, DUSP21, RPS18, IFT54, CTC1, EXOSC1, PRDM9, SMPD1, SCUBE3, DGKE, RPL27, SRGAP3, MED31, ULBP1, PUF60, FZD9, ACSBG2, ABCG4, GRPR, PCDHA2, COLQ,
FGF23, OR2S2, RPS4X, RPL32, SLC25A30, F2RL3, GSN-AS1, TEX13A, OR2H1, CDKL5, HMGB1, NHERF4, ACO2, BMP15, USP29, ZNF287, MATN1, XIST, TSPAN9, NEUROG3, MALT1, MBD3, RPLP0, MIER2, SPACA1,
ID2B, RPS24, RBMY2FP, FMO6P, PCDHGA9, KCNQ4, PRDM1, TMEM151B, CRHR2, ADAM22, OR2B6, CNOT4, LYPLA2P1, LHCGR, OR10C1, EDRF1, SNW1, TNP2, CDADC1, MYEF2, TTTY2, PCDHGB6, OR12D3, B3GNT4, NR1I3,
EPB41L5, ATPAF2, TRIM48, RPS3A, NNAT, H2BC11, TAF6L, TBC1D31, FAM182B, VN1R1, DPYSL4, ACTR1B, CHRNA4, GTPBP1, KRT84, GRM1, RARB, PRDM16, MAPK11, H2BC15, GPR45, IL9R, HGC6.3, SIRT6, DIAPH2-AS1,
PRDM5, ATP9B, TECTA, MAP1A, CIB2, CHD5, FAM66D, RPL41, ALOXE3, PSG1, TRMO, RPS15, HTR7, ACTG1, BEGAIN, AMHR2, DOCK5, DGCR11, GABRR2, OPRK1, AMOT, MED16, ACAP2, GABRA3, AKAP3,
SLC12A4, SLC35H1, RLBP1, MTHFR, BTN2A3P, SYN3, NOS1, TSPY1, KIR2DL3, AFF2, ERICH1, ADCK2, WNT1, COL8A1, GLP1R, RGR, NCLN, GALR1, RPL7, DRG2, RPL30, GRIK4, TRIM46, DLGAP2, CHRND,
TLL2, HS3ST3B1, MAGEL2, JPH3, CAMK2B, RAB6B, OR52A1, NEUROD6, GAS8-AS1, TEF, TBC1D29P, COX6C, HLA-DOA, RANBP3, CNGB1, PLA2G2E, POLDIP3, GFRA3, MIP, RGS11, SLC6A2, KIR2DS3, RPS10, HECW1, ITSN2,
TRHR, RRH, MAGEC3, NR2F6, PLA2G6, RPL37, DRC11, H4C6, TCP10L, FSHR, DRD3, PDPK1, HTT, STOML1, UBE2D4, SNTG2, RCVRN, CTAGE1, PITPNM3, TAS2R13, CORT, CDC5L, SEMA4F, CD320, SMG6

Down-regulated or lower (300):
SIPA1L3, TADA2A, MAPKAPK5-AS1, PPP2R5E, CTSD, NFX1, YIF1B, SLC28A2, EYA3, CSF2RA, SEC22B, ZCWPW1, NDUFAF7, EIF5, MAST2, SRCAP, NKX3-1, CBX8, GUCY1A2, LFNG, CEP43, ZNF165, GPATCH4, MTRF1L, NPHP1,
SNTB2, CHRNA6, SETD4, UGDH, EOLA1, ZNF484, SPDEF, IFNA6, ANGEL1, PBRM1, C2CD2L, ADSS2, INTS3, CRABP2, KRT8, PCNX1, CHTOP, IVD, NOP16, METTL3, KNL1, CBLC, NUP88, MCUR1, PLAGL1,
LOC100131532, GOLT1B, NUDT13, XDH, ESF1, LSR, SPP2, SMG5, BAG3, PDGFB, DENND2D, GAN, EIF4A1, ETV6, PCDHGA11, BZW2, MRPL52, MTA1, LGALS13, U2AF2, CANX, CD24, KCNC2, COA1, OR7A10,
FUT3, LONRF3, FASTKD2, ZBTB33, EPS8L1, ITGAE, FBXO22, CT62, SMARCA4, PLOD3, RAPGEF3, SCIN, WNT3, SNORA21, LOC647070, RBM34, TOB1, MRPL19, DCAF7, SYT12, FLJ21369, SKIL, KIF24, RPL37A, LINS1,
METTL5, SSR2, TACR1, VDAC1, MTNR1B, PHF14, SQSTM1, ALDOB, FAM186A, RPAP2, THAP11, EPM2A, KRT18, VWA7, MYCN, PPY, MCM3AP-AS1, NUDT7, USB1, REL, PBOV1, CASKIN2, S100A13, RPL34, RPL23AP53,
NABP1, HERC4, IFT27, RNFT1, RFX3, LAD1, ACSM1, RPS6, SYNJ2, NSUN6, TNPO1, RNASEH1, DCAF8, ZNF124, AP1AR, ACSBG1, SYDE1, FAM153A, CDK13, ALDH1L1, ZNF814, ASS1, RPL29, FAM120A, PACC1,
POU4F2, JADE2, PIK3R2, ANP32A-IT1, PHAF1, PRSS23, PHLDA2, FLAD1, GLUD2, HNRNPF, LMNA, ARHGEF15, DAGLA, RRP12, CCDC144A, MRPS12, CNDP2, TRIM15, BZW1, ACIN1, NRDE2, ARIH2, KRT35, ENOX2, PTEN,
ZNF234, MTHFD2, UBE2D1, MRPS16, ZNF473, ADAMTSL2, TLE6, LINC02249, FRK, IBTK, TBL1Y, RFXAP, PAK4, TBC1D2B, MLEC, OR3A1, LLPH, SLC35A1, CCDC102B, IL21, VAC14, SMARCC1, EIF1B, OXA1L, MYC,
RPL5, PYCR1, HEXA-AS1, GART, IER3, ZBTB14, CCDC85C, AMZ2, OR11A1, CD6, CDC25B, DRD4, ZBED4, GPI, TBP, MED18, IQCK, SOX13, LRRC40, EXOC6B, HNRNPA1, PGM3, KRT85, CDC14B, TMEM144,
CD5, NPHS1, GDAP2, KPLCE, NCOR2, GARNL3, USP49, PATZ1, ETFB, ATP11A, PTAFR, DUSP12, KLHL28, LDHA, CFLAR, ZNF154, ACP1, ENTPD5, CEP85, DDX3X, CEP350, GLI2, RPL10, GNL3LP1, DPH5,
QSER1, VEZT, XYLB, ARPIN, DMWD, DDX18, RAI1, TIMM50, MPC2, RPL3, ATXN2L, CATSPERG, ZSCAN12, LRAT, ATP5PD, CRYGD, HSF4, COPB2, SMIM8, PAX1, FBXO4, EIF4G2, P2RX7, IKZF1, TRBC2,
PIWIL2, MYL7, CYP2C18, ATP2C2, PLAAT2, AGO2, GON4L, TSKU, RUNX1, ELK4, LINC00260, NYX, HSPB1, PLEKHG3, LOC100287483, AVP, SLCO1A2, RPS14, GJA9, ADRA1D, MOCS3, HBS1L, DDO, CACNA1B, PCDHA9
